Silenced gene: GTF2A1
Species: Homo sapiens
Database: CM4AI KOLF21J CRISPRi Gene Perturbation Atlas, Harmonizome

Up-regulated genes (292):
SYCP2, NKX3-1, LOXHD1, ASAH2, ENPP6, CX3CR1, TMSB4X, PPP1R27, INCA1, TMEM171, MYBPHL, C12orf57, SLC22A9, ANPEP, BATF2, SERHL2, PTGS2, TRMT11, RCN2, KIF12, GPR82, MRPS7, PIMREG, FKBP3, BANF1,
SLC17A2, PCDHGA9, TRIM55, RAB40AL, AMIGO3, KCNK18, PTGFRN, CA7, CLEC4D, CIMIP3, CLIC5, CABCOCO1, TYW1B, FRK, CCDC92, ALDH3B2, ALOX15B, NCBP2L, SCN3A, SLC28A2, ISCA2, DPF1, HELT, MMP13, SETMAR,
SLC22A11, TMEM184A, LAIR1, PADI4, TNNI3K, HACL1, MPHOSPH8, MYCL, FJX1, VSTM1, PLPP4, GET3, OR5B12, CD164, NPFF, CDKL3, C6orf52, SLC16A12, ZNF706, DOK2, FBXW12, ZC3H12C, MSMP, FBXO16, LOC124904542,
CDHR4, CLPS, TRAPPC12, KIF19, TMIGD2, DCST1, DAZAP1, RBP4, CALCA, KAT8, ARHGDIB, GNLY, ZSCAN31, SLK, BTN1A1, ECT2L, GTSF1, SERTAD4, VTCN1, NAPSA, TEKT2, SCML4, B4GALNT2, GBX1, CBX5,
MUC7, WDR54, ADNP2, ARHGEF15, SLC26A7, CDKL4, KCNA7, GLYAT, PIWIL1, PNPLA2, BCL6B, XKR3, PLEKHH3, LNX2, SMIM41, PLA2G4B, PLAC9, SH2D6, GCOM1, SLC2A9, CCDC82, BAAT, ATRAID, MYOCOS, CATSPERT,
HNF4A, NTN1, H4C13, PEDS1, LRRC38, DPRX, CES2, RAB11FIP3, CCNP, MAPK1, TTLL10, TMEM88, COPS6, IRX1, KCNIP3, ADH6, NAGK, SRPX2, MIEF2, PACRG, GRIA4, GBX2, EXOC3L1, ZNF548, SLC6A7,
RPGRIP1, RTN4RL1, KLF9, ALCAM, ELFN2, HKDC1, CHRNA10, CDK5R2, ZC2HC1B, SELENON, RHEX, FPR3, GML, CPQ, PMP2, HMCN1, DNAI1, LTB4R2, SLC6A12, SLC22A6, SMIM17, FBXL5, DNAH8, LINC02798, RUFY4,
PPP1R42, GPR22, GAB3, IGFL3, LIMS1, NFIX, PPP1R18, TOX4, DDX28, DDC, PHKG1, BTBD18, FAM216B, MAP6, AFG2A, C1orf94, CCDC152, SUOX, BCL2L15, SLA2, SAMD15, TNS2, GABRE, ADAM2, DAND5,
KCTD11, CDH6, HGFAC, STXBP5L, SHBG, TRIM69, ABCB5, AGBL4, RFPL2, BTNL9, S100Z, CIMAP1B, HDGF, PCDHGB5, JPH2, NTN5, ATP5F1B, NPIPB9, PRPS1, CSPG4, NSDHL, CCNI2, SLC31A2, CEP55, APOL2,
HEATR4, REPS1, ERICH6B, PFKFB4, SLC10A4, COMP, LRRC26, SLC27A6, ATG9B, LAMB4, H4C16, IRAK1BP1, CA1, PCDHGB2, C8G, SPACA9, OR56A4, VSIG10L2, RGPD6, PADI1, CBLN3, ATP6V0D2, SRL, PODNL1, TBX22,
GBP3, TTC8, TRIM72, LEPROT, CREB3L4, TMEM225B, P2RY6, LORICRIN, SKAP2, NMD3, LRRC32, TRIM73, SLC39A4, SHCBP1L, ABCA12, TMEM229A, GBP2, CARD18, DNAJC5G, LGSN, CSMD1, MMP12, CER1, SPRYD7, RSPO3,
CFAP276, ADAM10, TMPRSS15, PDCD1, ABCF1, ALB, TLDC2, ITK, LPA, PDK4, NPY, SOX21, ADGRG3, PRXL2A, DUSP6, GATM, BIN2
